BRD-A24643465_homoharringtonine_A549_6.0_h_10.0_um
Homo sapiens, Harmonizome dataset LINCS L1000 CMAP Signatures of Differentially Expressed Genes for Small Molecules

Set type: small molecule perturbation
Association: gene-small molecule associations by differential expression of gene following small molecule perturbation
Measurement: gene expression by L1000 assay

Increased expression (171):
1060P11.3, ABAT, AKAP12, ALCAM, AREG, ARHGDIB, ARID4B, ATF3, AZU1, BCL3, BEX1, BHLHE40, BIRC2, BIRC3, BTG2, C7, CCL2, CCL20, CCN1, CCN2, CCNL1, CD83, CEBPD, CLK4, CLU,
CNOT4, CX3CL1, CXCL1, CXCL10, CXCL13, CXCL2, CXCL3, CXCL8, CYLD, CYP1A1, DDX10, DLK1, DMTF1, DNAJB2, DUSP1, DUSP10, DUSP5, DUSP6, EFNA1, EGR1, EGR2, EGR3, ELANE, ETS1, F3,
FLRT3, FOS, FOSB, FOSL1, FOXO3, GADD45A, GADD45B, GCH1, GEM, GPATCH8, GSTM3, H1-2, H2AC6, H2BC12, H2BC12L, H2BC5, H2BC6, HBEGF, HDAC9, HES1, HIVEP2, ICAM1, ICAM2, IER2, IER3,
IFRD1, IGFBP7, IKBKE, IL1A, IL6, IL6ST, ING3, INTS6, IRF1, IRS2, ISG20, JUN, JUNB, KCNJ16, KDM5B, KDM6B, KHDRBS1, KLF10, KLF2, KLF6, LIPG, LTF, MAFF, MAP3K8, MAPK1IP1L,
MCL1, MIR22HG, MSLN, NDNF, NEAT1, NEDD4L, NEDD9, NFE2L2, NFIL3, NFKB1, NFKB2, NFKBIA, NFKBIB, NFKBIE, NR3C1, NR4A1, NR4A2, NR4A3, PDE4B, PEG3, PELI1, PER1, PGGHG, PHLDA1, PMAIP1,
PPP1R15A, PRKRIP1, PTGS2, PTHLH, REL, RELB, RFTN1, RGS5, RHOB, RIOK3, RND1, SAT1, SDC4, SELE, SERPINA1, SERPINA5, SLC2A6, SNHG32, SOBP, SOCS3, SPARC, STAR, SYNGR3, TCF7L2, TCIM,
TENM1, THBS1, TICAM1, TIPARP, TKTL1, TMEM176B, TNFAIP2, TNFAIP3, TNIK, TNIP1, TRAF1, TSC22D1, TSC22D3, TUFT1, VCAM1, WSB1, ZBED2, ZC3H12A, ZFP36, ZHX2, ZNF274

Decreased expression (81):
CD200 TMEM97 NARF PIR LBR TFDP1 TUBB HMOX1 MPZL1 TPD52L1 MMP12 CACYBP RAP2A S100A7 COL6A1 PIK3C2B CYFIP2 SCD CDC25A GPD1L STARD7 ATP2B4 PI3 TMED2 TBC1D16
BLTP2 CTSZ LRP8 CCNA2 FKBP1A ATP1B3 ATG3 SERPINB4 ENO2 TMEM243 CKLF IARS2 ALDH3A1 SPOCK1 HMGA2 SLC16A1 TFAP2C RNASET2 SERPINB3 TSPAN13 TSPAN3 HSPA1A TLCD3A SFN SDC1
B3GNT1 MLPH HPGD VANGL1 GALNT12 CA12 SKP2 MCUB MAT2A CRABP2 IMPA2 HOXA5 GREM1 BCHE C14orf132 PGK1 FBLN1 NETO2 LY6D TSKU TMPO DAG1 PROM1 STK24 CDCA4
PERP SEPHS1 CALU SPP1 PIP4K2B SEL1L3
